Organism: Homo sapiens
Source: Enrichr library LINCS L1000 Chem Pert
Set type: genes differentially expressed after treatment with a drug or compound
Resource: https://clue.io/

Up-regulated or higher (69):
- CDC40 (cell division cycle 40)
- CCL18 (C-C motif chemokine ligand 18)
- LEPR (leptin receptor)
- P2RY14 (purinergic receptor P2Y14)
- ANKRA2 (ankyrin repeat family A member 2)
- ATP11A (ATPase phospholipid transporting 11A)
- CA12 (carbonic anhydrase 12)
- PLEKHH3 (pleckstrin homology, MyTH4 and FERM domain containing H3)
- MOG (myelin oligodendrocyte glycoprotein)
- PIGB (phosphatidylinositol glycan anchor biosynthesis class B)
- CAPZA2 (capping actin protein of muscle Z-line subunit alpha 2)
- GINS2 (GINS complex subunit 2)
- JPT2 (Jupiter microtubule associated homolog 2)
- SH3BP5 (SH3 domain binding protein 5)
- RBMX (RNA binding motif protein X-linked)
- ABCF2 (ATP binding cassette subfamily F member 2)
- CAPN10 (calpain 10)
- TMEM106C (transmembrane protein 106C)
- HLA-DRA (major histocompatibility complex, class II, DR alpha)
- HSPG2 (heparan sulfate proteoglycan 2)
- ARID4B (AT-rich interaction domain 4B)
- HLTF (helicase like transcription factor)
- DNASE1L1 (deoxyribonuclease 1 like 1)
- HOMER2 (homer scaffold protein 2)
- P2RY2 (purinergic receptor P2Y2)
- TCERG1 (transcription elongation regulator 1)
- CTRL (chymotrypsin like)
- HTR5A (5-hydroxytryptamine receptor 5A)
- TSC22D3 (TSC22 domain family member 3)
- ENPP1 (ectonucleotide pyrophosphatase/phosphodiesterase 1)
- APMAP (adipocyte plasma membrane associated protein)
- ASIC2 (acid sensing ion channel subunit 2)
- P4HTM (prolyl 4-hydroxylase, transmembrane)
- NRTN (neurturin)
- FDFT1 (farnesyl-diphosphate farnesyltransferase 1)
- NOX4 (NADPH oxidase 4)
- RAC2 (Rac family small GTPase 2)
- AP1M2 (adaptor related protein complex 1 subunit mu 2)
- ACSF2 (acyl-CoA synthetase family member 2)
- CALU (calumenin)
- RBCK1 (RANBP2-type and C3HC4-type zinc finger containing 1)
- ASXL2 (ASXL transcriptional regulator 2)
- ITPR1 (inositol 1,4,5-trisphosphate receptor type 1)
- APOE (apolipoprotein E)
- DNAI2 (dynein axonemal intermediate chain 2)
- HEBP1 (heme binding protein 1)
- ATG9A (autophagy related 9A)
- CACNG5 (calcium voltage-gated channel auxiliary subunit gamma 5)
- PPIL2 (peptidylprolyl isomerase like 2)
- ZKSCAN5 (zinc finger with KRAB and SCAN domains 5)
- ATRAID (all-trans retinoic acid induced differentiation factor)
- NALF2 (NALCN channel auxiliary factor 2)
- HLF (HLF transcription factor, PAR bZIP family member)
- P2RY13 (purinergic receptor P2Y13)
- AK2 (adenylate kinase 2)
- VAV3 (vav guanine nucleotide exchange factor 3)
- CEP76 (centrosomal protein 76)
- CREB3L1 (cAMP responsive element binding protein 3 like 1)
- IDH3A (isocitrate dehydrogenase (NAD(+)) 3 catalytic subunit alpha)
- IKBKB (inhibitor of nuclear factor kappa B kinase subunit beta)
- LAMA2 (laminin subunit alpha 2)
- EDEM3 (ER degradation enhancing alpha-mannosidase like protein 3)
- ARHGAP28 (Rho GTPase activating protein 28)
- NFATC3 (nuclear factor of activated T cells 3)
- CYP4A11 (cytochrome P450 family 4 subfamily A member 11)
- C6orf62 (chromosome 6 open reading frame 62)
- CENPS (centromere protein S)
- BAP1 (BRCA1 associated deubiquitinase 1)
- DSG2 (desmoglein 2)

Down-regulated or lower (37):
NR2F6 ALDH9A1 IGHM DPF2 TP53BP1 KAZN RPL18 AMBN NOS3 HSPH1 ALDOA PMP22 OXCT1 SGF29 PLSCR2 COPB2 ITGB3 NPBWR2 PLXNA1 DNAJC9 PNLIPRP2 RARB MELK GFPT1 MAPKAPK2
EPS8 ST3GAL6 PTK2B CYP2A7 NQO2 RECK ICAM3 GPATCH8 NUS1P3 DENR CLEC1B PMPCA

Gene list: CPC011 HT29 6H-vincristine-10.0
